Monocrotaline_NCI-H460
Homo sapiens, Harmonizome dataset Tahoe Therapeutics Tahoe 100M Perturbation Atlas

Monocrotaline perturbation in NCI-H460 cell line (Tahoe Therapeutics)

Set type: drug perturbation
Association: gene-drug perturbation associations by differential expression of gene following drug perturbation
Measurement: gene expression by RNA-seq

Increased expression (100):
PDE4D, FN1, HSPA5, HSP90B1, NAMPT, SOD2, PGK1, GBE1, GAPDH, DNER, UBC, ESYT2, DYNC1H1, CXCL8, ASPH, SPAG9, LDHA, CANX, HSP90AB1, ENO1, MCL1, PDE3A, FNDC3B, PCBP3, AGAP1,
BZW1, CDH13, ERO1A, PRELID2, ERRFI1, SPTBN1, ITGB1, RBM39, HSP90AA1, OGA, BIRC6, PM20D1, KMT2C, ANXA2, ZNF292, PDIA6, LAMC1, DGKD, TM4SF1, PSD3, RASSF8, PTPRM, CTNNA1, AKAP13, KDM6A,
USP9X, NUCKS1, PTPN12, ANKRD11, APP, MYOF, TPT1, COL5A2, HNRNPU, MDM2, HSPA8, MAP4K4, MKLN1, FAM13A, BBX, USP34, HELZ, LRRFIP1, PKM, HSPA9, CTBP2, HNRNPA2B1, DPP10, PDIA3, AGFG1,
SCD, PTEN, MGAT5, WARS1, DDX5, RBPJ, EZR, SLC2A13, KDM3A, PDE10A, RABGEF1, ABL2, HILPDA, CUL4B, EPB41L3, TRIO, NUP58, BTAF1, ELL2, ZC3H11A, SQSTM1, EFNA5, PTK2, CHD1, YWHAE

Decreased expression (100):
TMSB10, PDLIM5, RPLP1, RPL26, FTL, GDA, RPL37A, RPS12, RPS3, SLC7A11, RPL12, RPS19, RPS8, MT2A, CYP1B1, RPL36, ADAMTS6, CD55, RPL35A, RPL23, RTN1, RPL19, SRGAP1, KYNU, RPL18,
S100A6, NTN4, TFPI2, ISG15, CDH11, RPS17, RPL35, SAMD4A, RPL31, TGFBI, RPLP2, TAF1D, RPL13A, SPOCK1, PLCB1, COL4A5, PFN1, TFPI, RBMS2, RACK1, VIM, RPS16, TBCA, EVA1C, POTEF,
RPL32, HLA-A, RPS27A, RPL30, NT5C2, CTSC, PTMA, RPL9, RPL17-C18orf32, COL8A1, EIF5B, SLC7A2, DDIT4, PHLDB2, RPL5, SLC25A5, RPS27, PHF14, PRRC2C, PLCB4, KIFC3, RPL37, RPS4X, RPL36A, VMP1,
MAML2, NPAS2, TIMP1, ATP5MC2, ARHGAP29, LAMA5, COXFA4, UQCRB, CCL5, PDE7B, DOCK5, CCL3, CD109, TOMM7, RPL7A, NABP1, YBX1, EXOC6B, UBA52, GRAMD1B, SDCCAG8, OSMR, MT1X, MAML3, COX6C
